Cdk9-Dependent Polymerase Pausing Initiation GSE96056 1
Homo sapiens, Enrichr library RNAseq Automatic GEO Signatures Human

Study: GSE96056
Set type: genes differentially expressed between conditions of a GEO RNA-seq study

Up-regulated or higher (250):
ABCC1, AC009022.1, AC010287.1, AC069213.4, AC093616.4, AC096949.1, ACACA, ACTR3B, ADD1, AFF4, AKAP13, AL022067.1, AL109923.1, AMBRA1, ANKHD1, ANKRD11, AP000769.1, AP002381.2, ARFGEF2, ARHGAP10, ARHGAP17, ARHGAP35, ARID4A, ARID4B, ARMH3,
ASH1L, ATAD2, ATRX, ATXN2, AUTS2, B4GALT5, BAZ1A, BAZ1B, BCL2L13, BDP1, BIRC6, BOLA2, BPTF, CAMSAP1, CCDC88C, CDC42P1, CDK17, CELF1, CEP170P1, CEP350, CH17-258A22.4, CHD9, CIT, CKAP5, CLIC4,
CLIP1, CLTC, CNOT1, CREBBP, CSE1L, CTD-2301A4.3, CUX1, DDX46, DENND4A, DIP2B, DIS3L2, DNM2, DNMBP, DYNC1H1, EIF3CL, EIF4G3, EPS15, FAM120A, FAM193A, FAM197Y2, FBXO11, FBXO42, FCHSD2, FDX1P1, FLNB,
GAPDHP39, GAPVD1, GCSHP5, GFPT1, GIGYF2, GNB1, GON4L, GPCPD1, HECTD1, HECTD4, HEG1, HERC1, HERC2, HNRNPRP1, HSP90AB4P, HTR2B, HTT, HUWE1, HYCC1, IGF2BP3, INO80, ITCH, ITSN2, JMJD1C, KANK1,
KCNJ13, KDM2B, KDM6A, KIF15, KMT2C, KMT2E, LMBR1, LRPPRC, LYN, MACF1, MAP4, MAPK8IP3, MDN1, MEGF11, MFSD1P1, MGA, MLLT10, MRTFA, MTF2, MTOR, MXRA8, MYCBP2, MYO9A, MYO9B, NAA15,
NBPF19, NBPF20, NBPF26, NCOA3, NCOR2, NDE1, NF1, NIPBL, NOMO2, NOTCH2NLA, NPEPPS, NSD1, NSD2, NUP153, OSTCP8, P4HA1, PARN, PDS5B, PHB1P12, PI4K2B, PIK3AP1, PLEKHG1, PPFIA1, PPP6R3, PREX1,
PRKDC, PRMT1P1, PRRC2B, PSME4, RABGAP1L, RAPGEF2, RAPGEF6, RBM25, RCOR1, RFC1, RHOT1, RNF144B, RNF19A, RNF213, RNF38, RP11-1070B7.3, RP11-107F6.4, RP11-144H23.2, RP11-20L24.1, RP11-451F14.1, RP11-568G11.4, RP11-641D5.1, RP11-793H13.12, RP11-802O23.4, RP11-809N8.6,
RP13-93L13.2, RP5-1049G16.4, RP5-867C24.1, RPA1, RPL12P11, RPL4P6, RPL7AP60, RPS15AP6, RPTOR, SBNO1, SCAF8, SETD2, SGPP1, SH3KBP1, SLC37A3, SMARCC1, SMG1, SMG1P1, SMG1P2, SMG1P3, SMG1P4, SMG1P5, SMG6, SNX29, SPAG9,
SPECC1L, SPOP, SPOPL, SRPK2, SYNE2, SYTL2, TAF4, TANGO6, TAOK1, TCF20, TFEC, TLK1, TMA16P2, TMEM131L, TNPO3, TNRC6B, TPMTP2, TRAK1, TRAPPC9, TRIM37, TRIO, TRRAP, TTC27, TYW1, TYW1B,
UBAP2, UBE3C, UBR1, UBR2, UBR4, UBR5, UBXN7, USP12, USP32, USP34, USP48, USP9X, UVRAG, VPS26BP1, WNK1, XPO1, XPO6, XXBAC-BPG181M17.5, YBX1P8, ZFR, ZMYM4, ZMYND8, ZNF148, ZNF609, ZZEF1

Down-regulated or lower (250):
AASDHPPT, ACP1, ADORA2A, AGGF1, AKIRIN1, AMD1, ANAPC13, ARF1, ARGLU1, ARL5B, ASNSD1, ATF4, ATG101, ATG12, ATMIN, ATP5F1E, ATP5PO, ATXN7L2, BAG1, BTG1, BTG2, BUB3, C1orf74, C6orf62, CALM1,
CALM2, CATSPERH, CBX3, CCDC59, CCL3L3, CCNK, CCT2, CCT5, CCT7, CD164, CD40, CDKN2AIP, CDYL2, CEBPG, CFAP20, CHCHD7, CHORDC1, CHTOP, CLK1, CLK2, CNIH1, COPS8, CSRNP1, CTC-571O20.1, CZIB,
DDIT3, DDX3X, DERL2, DIPK1B, DIPK2A, DNAJA1, DNAJB2, DNAJC25, DUSP2, DYNLL2, EGR1, EIF1, EIF2B5, EIF4G2, EIF5, ELL3, ELP5, ENY2, ERVK3-1, FABP5, FAM76B, FASTKD4, FBXO5, FBXO7, FEM1B,
FKBP4, FUS, FYRD1, GADD45B, GEMIN4, GMNN, GNRHR2P1, GRPEL1, GRPEL2, H2AC6, H2AX, H2BC18, H2BC21, H2BC9, H4C15, H4C16, HARS2, HDAC3, HERPUD1, HMBS, HNRNPH1, HNRNPL, HNRNPMP1, ICAM1, IDI1,
IER2, IER5, IFI27, IFRD1, INSIG1, JUNB, KBTBD8, KLB, KLHL11, LOC102724594, LRRC75A, MACIR, MANF, MARS2, MAT2A, MEPCE, METTL1, METTL13, MFSD2A, MIDN, MRPL21, MRPL27, MRPL46, MRPL50, MTCYBP3,
MTND1P9, MTND5P2, MTRNR2L3, MTSS1, MYRF, NANP, NDUFB9, NECAP1, NFKBIA, NOB1, NOP2, NOP56, NRBF2, NRBP1, ORMDL1, PABIR1, PABPC4, PATZ1, PDCL, PDP1, PHACTR1, PIP4P1, PITHD1, PLK4, PLRG1,
PNP, PNRC1, POLR1F, POLR2M, PPIA, PPIF, PPP1R15A, PPP1R15B, PRDX3, PRMT2IP, PRPF4, PSMA4, PSMC3IP, PSMC5, PSMC6, PSME3, PSTK, PTS, RAB26, RBM22, RBM8A, RBMX, RGMB, RGS16, RNF139,
RNF19B, RNF25, RNF6, RNPS1, RP11-109N23.5, RP11-288K12.1, RP11-635N19.2, RP11-80H5.5, RPLP1, RSRC2, SAP30L, SAT1, SC5D, SEC11C, SERTAD2, SFPQ, SFT2D3, SGK1, SLC10A1, SLC25A32, SLC30A1, SLC38A2, SMG8, SMIM10L1, SNHG32,
SNRNP25, SNRPB, SNRPG, SNX32, SPCS3, SPDL1, SRSF3, SRSF5, SRSF6, SRSF7, STARD4, STMN1, SURF4, TAFA2, TAP1, TARBP2, TEAD3, TEX261, TFAM, TGOLN2, TMEM11, TMEM183A, TMEM222, TMEM9B, TNF,
TNFSF12-TNFSF13, TOB1, TOB2, TOE1, TRA2B, TRMT6, TUBA4B, TUBB1, UBE2Q1, UBE2S, UCHL1, UQCC6, VEGFA, WBP11, WRNIP1, WSB1, YWHAB, ZBTB39, ZC3H12A, ZCCHC3, ZFAND5, ZFP36, ZFP36L2, ZNF304, ZNF317
